Organism: Homo sapiens
Source: Enrichr library LINCS L1000 Chem Pert
Set type: genes differentially expressed after treatment with a drug or compound
Resource: https://clue.io/

Up-regulated or higher (88):
- NR0B2 (nuclear receptor subfamily 0 group B member 2)
- NPR2 (natriuretic peptide receptor 2)
- VHL (von Hippel-Lindau tumor suppressor)
- NTRK2 (neurotrophic receptor tyrosine kinase 2)
- ACO2 (aconitase 2)
- ADRA2A (adrenoceptor alpha 2A)
- GFI1 (growth factor independent 1 transcriptional repressor)
- BCR (BCR activator of RhoGEF and GTPase)
- CDHR1 (cadherin related family member 1)
- TAX1BP1 (Tax1 binding protein 1)
- SORBS3 (sorbin and SH3 domain containing 3)
- PTK2B (protein tyrosine kinase 2 beta)
- L1CAM (L1 cell adhesion molecule)
- CYLD (CYLD lysine 63 deubiquitinase)
- DDX31 (DEAD-box helicase 31)
- CAPN10 (calpain 10)
- DECR2 (2,4-dienoyl-CoA reductase 2)
- BCL10 (BCL10 immune signaling adaptor)
- LAMC3 (laminin subunit gamma 3)
- CACNG5 (calcium voltage-gated channel auxiliary subunit gamma 5)
- ATP6V0A1 (ATPase H+ transporting V0 subunit a1)
- PGAM1 (phosphoglycerate mutase 1)
- HIGD2A (HIG1 hypoxia inducible domain family member 2A)
- IL12A (interleukin 12A)
- GTF2H2B (general transcription factor IIH subunit 2B (pseudogene))
- COL4A3 (collagen type IV alpha 3 chain)
- COPZ1 (coat protein complex I subunit zeta 1)
- AAGAB (alpha and gamma adaptin binding protein)
- MARS1 (methionyl-tRNA synthetase 1)
- HIGD1B (HIG1 hypoxia inducible domain family member 1B)
- THY1 (Thy-1 cell surface antigen)
- TCF3 (transcription factor 3)
- CCKAR (cholecystokinin A receptor)
- SEC63 (SEC63 protein translocation regulator)
- TBC1D1 (TBC1 domain family member 1)
- CCL25 (C-C motif chemokine ligand 25)
- ASRGL1 (asparaginase and isoaspartyl peptidase 1)
- C5 (complement C5)
- ERLIN1 (ER lipid raft associated 1)
- DTL (denticleless E3 ubiquitin protein ligase adapter)
- IQCH (IQ motif containing H)
- CRBN (cereblon)
- RRAGA (Ras related GTP binding A)
- KIF22 (kinesin family member 22)
- BTN3A3 (butyrophilin subfamily 3 member A3)
- CASP1 (caspase 1)
- LAP3 (leucine aminopeptidase 3)
- PPFIBP2 (PPFIB scaffold protein 2)
- LHX3 (LIM homeobox 3)
- NOC2L (NOC2 like nucleolar associated transcriptional repressor)
- MAPRE3 (microtubule associated protein RP/EB family member 3)
- TCP10L (t-complex 10 like)
- IDS (iduronate 2-sulfatase)
- C6orf62 (chromosome 6 open reading frame 62)
- KATNA1 (katanin catalytic subunit A1)
- ARAP2 (ArfGAP with RhoGAP domain, ankyrin repeat and PH domain 2)
- SLC27A3 (solute carrier family 27 member 3)
- HOMER2 (homer scaffold protein 2)
- MELK (maternal embryonic leucine zipper kinase)
- CCR3 (C-C motif chemokine receptor 3)
- IL13RA1 (interleukin 13 receptor subunit alpha 1)
- RGS9 (regulator of G protein signaling 9)
- LOC100170939
- ERG (ETS transcription factor ERG)
- ITGA8 (integrin subunit alpha 8)
- TAFAZZIN (tafazzin, phospholipid-lysophospholipid transacylase)
- KLHL35 (kelch like family member 35)
- ADH5 (alcohol dehydrogenase 5 (class III), chi polypeptide)
- PPIA (peptidylprolyl isomerase A)
- COX7B (cytochrome c oxidase subunit 7B)
- IFNGR1 (interferon gamma receptor 1)
- ANK1 (ankyrin 1)
- COX7A2 (cytochrome c oxidase subunit 7A2)
- AGO2 (argonaute RISC catalytic component 2)
- CBLL1 (Cbl proto-oncogene like 1)
- RAD50 (RAD50 double strand break repair protein)
- ZBTB24 (zinc finger and BTB domain containing 24)
- ABCC5 (ATP binding cassette subfamily C member 5)
- TIMP3 (TIMP metallopeptidase inhibitor 3)
- FLT1 (fms related receptor tyrosine kinase 1)
- HSPA1L (heat shock protein family A (Hsp70) member 1 like)
- CROCCP3 (CROCC pseudogene 3)
- ARHGAP19 (Rho GTPase activating protein 19)
- RPAP1 (RNA polymerase II associated protein 1)
- HSPH1 (heat shock protein family H (Hsp110) member 1)
- ELK4 (ETS transcription factor ELK4)
- AASS (aminoadipate-semialdehyde synthase)
- WFDC8 (WAP four-disulfide core domain 8)

Down-regulated or lower (36):
EGFR CCT8 CCN2 TNFRSF4 CRYZL1 FPGT DSCC1 FAM149B1 ASAP3 HLA-DMA CTTN GOSR2 ADK ESRRA DHRS2 CDK10 HAND2 KLF3-AS1 EED DYRK1B GM2A DR1 CNIH1 ATP6V1D TMCO1
ACAA1 BCL7A ASB1 CARMIL1 TGFB1 CA4 HDAC6 FKBP4 CALR PLK1 BEX4

Gene list: CPC010 HEPG2 6H-stock1n-27488-10.0
